Gene set: CPC001 VCAP 24H-ebpc-10.0
Species: Homo sapiens
Database: Enrichr library LINCS L1000 Chem Pert
Set type: genes differentially expressed after treatment with a drug or compound
Resource: https://clue.io/

Up-regulated or higher (13):
APEH, ATG12, AZI2, BABAM2, BAHD1, C2, COL8A1, FMO2, GPR65, HNRNPH2, HRH3, LST1, PIK3C2B

Down-regulated or lower (19):
APMAP DTX2 IDH3A XK ECPAS CUL9 P2RY14 TGFBR2 NPAS2 P2RY2 L1CAM NCR3 KIF13A COPZ1 KCNK15 ASAP2 RBCK1 ALOX5AP NRSN2
